28d RAN
Rattus norvegicus, Enrichr library TG GATES 2020

Set type: genes differentially expressed in rat or human cells and tissues after a compound
Resource: https://toxico.nibiohn.go.jp/english/

Genes (57):
- Abcb1a (ATP binding cassette subfamily B member 1A)
- Abcc3 (ATP binding cassette subfamily C member 3)
- Acyp2 (acylphosphatase 2)
- Akap8l (A-kinase anchoring protein 8 like)
- Akr1b7 (aldo-keto reductase family 1, member B7)
- Aldh1a1 (aldehyde dehydrogenase 1 family, member A1)
- ALDR5
- Asah2 (N-acylsphingosine amidohydrolase 2)
- Atf3 (activating transcription factor 3)
- Ca2 (carbonic anhydrase 2)
- Ccnl2 (cyclin L2)
- Cdc50b (cell division cycle 50 P4-ATPase accessory subunit B)
- Cdkn1a (cyclin-dependent kinase inhibitor 1A)
- Crem (cAMP responsive element modulator)
- Crybg2 (crystallin beta-gamma domain containing 2)
- Csrnp1 (cysteine and serine rich nuclear protein 1)
- Dio1 (iodothyronine deiodinase 1)
- Dusp1 (dual specificity phosphatase 1)
- Epb41 (erythrocyte membrane protein band 4.1)
- Fgf1 (fibroblast growth factor 1)
- Foxh1 (forkhead box H1)
- Gsta3 (glutathione S-transferase alpha 3)
- Hspb1 (heat shock protein family B (small) member 1)
- Ldaf1 (lipid droplet assembly factor 1)
- LOC100912041 (uncharacterized LOC100912041)
- LOC100912093
- LOC501038
- Mab21l3 (mab-21 like 3)
- Nlk (nemo like kinase)
- Nox4 (NADPH oxidase 4)
- Nrep (neuronal regeneration related protein)
- Onecut2 (one cut homeobox 2)
- P2rx5 (purinergic receptor P2X 5)
- Pdzph1 (PDZ and pleckstrin homology domains 1)
- Pnisr (PNN interacting serine and arginine rich protein)
- Prlr (prolactin receptor)
- R3hdm2 (R3H domain containing 2)
- Rbm15 (RNA binding motif protein 15)
- Rbm39 (RNA binding motif protein 39)
- Scpep1 (serine carboxypeptidase 1)
- Scrn1 (secernin 1)
- Siglecf (sialic acid binding Ig-like lectin F)
- Slc1a2 (solute carrier family 1 member 2)
- Sltm (SAFB-like, transcription modulator)
- Sorl1 (sortilin related receptor 1)
- Sparcl1 (SPARC like 1)
- Srd5a1 (steroid 5 alpha-reductase 1)
- Sult2a6 (sulfotransferase family 2A, dehydroepiandrosterone (DHEA)-preferring, member 6)
- Sv2b (synaptic vesicle glycoprotein 2b)
- Tifa (TRAF-interacting protein with forkhead-associated domain)
- Trib1 (tribbles pseudokinase 1)
- Trim25 (tripartite motif-containing 25)
- Tyms (thymidylate synthetase)
- Ugt2b1 (UDP glucuronosyltransferase 2 family, polypeptide B1)
- Ugt2b34l1 (UDP glucuronosyltransferase 2 family, polypeptide B34 like 1)
- Wars2 (tryptophanyl tRNA synthetase 2 (mitochondrial))
- Wsb1 (WD repeat and SOCS box-containing 1)
